# GABPA (DataSet_01_113)

Organism: Homo sapiens
Source: KnockTF
Method: differential expression after knockdown or knockout of a transcription factor or cofactor; direction is not given

Most changed genes, in the source's order (500):
RARRES1, IL33, BCL2A1, NR0B1, WIPI1, SPARC, TMEM45A, TRPC6, DIRAS3, NMRAL2P, ALDH3A1, RNASE4, PTGR1, HMOX1, EHF, SLITRK6, GCLM, SPINK6, VCAN, SUSD5, TRIM16, SULT1E1, G6PD, UGT2A3, TOX3,
SCG2, SPINK13, GBP3, PIR, HTRA1, TNFAIP6, COXFA4L3, ANXA13, HLA-DMA, SYTL5, PLAAT3, ZDHHC8BP, CHGB, F2RL2, AGR2, PTX3, TNFSF10, GREM1, SLC7A11, TMCO1, IGFBP7, SRXN1, RSPO3, MAP2, PLSCR4,
TGFBR2, IFI16, ITLN1, NR4A2, MT1F, PDK4, STRADB, SERPINE1, SERP1, SLC14A1, MRAP2, DOK4, KCNJ6, NFE2L3, CFH, AGTR1, COL21A1, FGG, CYP4F3, NAMPT, MLEC, GALNT7, FOSL1, FGB, NCF2,
GCLC, C1QTNF6, CPLX2, AMDHD1, SERPINI1, RASGEF1A, GASK1B, NCKAP5, APLP2, FA2H, CD59, PELI1, TMEM87B, PDGFRL, ADD3, NFKBIZ, NEIL3, KRCC1, SFN, CLDN2, TENT5A, TNFSF15, FBN1, RGS2, MALL,
TPPP3, ANKRD33B, SERPINB4, SERPINH1, IGDCC4, ST6GAL2, TCN1, ASF1A, MMP28, PLA2G4A, ZNF189, DNAJB6, UPP1, PXDN, CCDC92, TNFRSF11A, NPTX1, PODXL, LUM, SIDT1, MT1X, SPP1, GOLPH3L, PTGS2, PCSK1N,
PON3, LRRK2, PCYOX1, ANG, OSGIN1, ABCG2, TTLL6, FKBP7, SLC12A2, AMOTL2, COL3A1, C4BPA, CRISPLD1, CYP3A5, S100P, DYNLT3, SLC17A3, PDE3A, SYBU, SLC1A1, DUSP6, TALDO1, LIPG, NR1H4, AKR1B10,
PEG10, IFITM2, CAMK2N1, FRMD3, IGFBP3, FAM171A1, SELENOP, MMP24, RNF149, INHBB, ABCC2, SGCD, S100A3, PCSK5, PPIF, LYSMD2, EXT1, CBR3, FKBP9, PBLD, MT1H, TP53INP2, STT3B, ITGA6, INA,
REG4, QPCT, DKK1, TM4SF20, CCNYL1, MRPL36, GPX3, IFITM3, LTBP1, MUC13, TOX2, HLA-DMB, MAP3K14, PRR15, HOXA13, CPE, HKDC1, IRS1, MMP1, VGLL3, RRAD, RGS20, PALMD, LYSMD3, LBH,
GPX2, SULF2, GDA, GPAT3, C5, DTX3L, NRCAM, OAS1, HJURP, PRTFDC1, TIPIN, ABCA12, CCN3, LXN, EML1, MGAM, SPOCK1, LIMCH1, RFLNB, FLRT3, CYB5B, DKK3, SLAIN1, SQSTM1, PLAC8,
BMAL2, CNTN1, ELK3, AP2M1, TGFB1I1, SERPINE2, MANEAL, DCAF12, PDE1A, FAM13B, STAT4, ASL, CDC42EP3, RNF135, SNAP25, GKN2, CDK8, NT5E, TPD52L1, DIO2, FAM8A1, THSD7A, SOX17, H2AC6, OLFML2A,
AP1M2, CORO2B, DNER, GLIPR1, OTUD6B, STARD4, CCNG2, IRX3, SELENBP1, CCNG1, DDIT4L, TKT, MYO5C, CTSH, PLAAT4, LGR6, SHTN1, SLC10A4, GPCPD1, ATAD1, BDKRB2, CPNE4, BAX, CAVIN3, CYBRD1,
SLC35B1, TNFRSF10A, GNG11, BYSL, SLC16A4, LRP11, CHD3, ZNF703, TGFB2, RASSF3, TSPAN7, PDE8B, MOV10, DAG1, ANKRD39, GABARAP, CAST, MYEOV, TDG, NQO1, PAPSS2, PROS1, ZBED3, RAB37, AKR1C1,
PCOLCE2, TC2N, GLA, SCN3A, DAP, LPGAT1, PPP2R5E, BCHE, FGL1, ARRDC3, ME1, SPRY2, SRGN, RNF125, MAMDC2, SLC38A6, SERPINA3, THBD, PLK2, NPM3, SHMT2, ADM, TST, ARFGAP3, NID1,
RASGRP1, TLE5, EPHA4, ARSL, SYT1, ABAT, FAM117A, ZNRF3, PANK1, NFE2L2, TBL1XR1, HLA-E, POLR3G, UNC13B, ZNF165, PSIP1, GAL3ST1, RAB15, TM7SF2, MT2A, HPGD, TRPA1, PPP1R14A, TDP2, TRIM41,
ZNF30, TMEM47, NXN, KYNU, BCCIP, TRIM24, CEBPB, IL15, COL5A1, TCF4, CPS1, RTN2, ST6GALNAC3, LAMC2, DEPDC7, TMEM100, GFPT2, DYNLL2, FYCO1, NFKB2, ADGRG1, PIGW, TNFRSF9, PTPRK, CLDN12,
CDH17, AMN1, INSIG2, MTG1, NKIRAS1, COL11A1, VMA22, INAVA, GALNT1, UCHL1, SCD5, EFHD2, RAD23A, MYD88, FHL1, UNC5CL, ARHGAP18, LRBA, PRRG1, MYO6, PPIC, SELENON, KLF5, BAZ2B, ACOT13,
RAB8B, INPP1, STXBP5, MFSD6, BRIX1, YRDC, MAFG, FOS, GCNT2, NPDC1, EXOSC8, FBXO8, SEH1L, ZNF618, CD14, DPP4, ACSM3, PRELID2, CACNB3, KIF13B, CCN5, ACOT4, LIAS, CBR1, C17orf58,
LGMN, CRYM, C1S, C2CD4A, SEPHS1, ELF3, GPR37, ST8SIA1, FXYD5, TMEM65, ZNF251, ZNF260, VARS1, PLCB4, PLPPR4, MLLT11, PTTG1IP, DMXL1, CRIP2, NMD3, SUSD4, TTC7B, MAP4K3, TSPAN8, CLK1,
SGCE, KMT5B, MAGED1, CCNY, CCNE2, PITX2, AGR3, GSR, S100A4, HMGA1, FAM107B, CD46, NOLC1, EMG1, HS2ST1, CCN1, MRPL15, FGD4, MTIF2, MSC, MMUT, GOLGB1, ASS1, HSD17B11, CTHRC1,
CXADR, TRIM47, POLD1, PSMB5, ULBP2, NUPR1, CCDC68, MANSC1, CCN4, YPEL2, ABCC1, ARSD, ZNF780A, BEAN1, MORC4, HLA-C, ISG20, SERINC5, TTC14, TMEM106B, DHRS3, FTSJ1, AIDA, NHS, DACT2
